Gene list: Glycans Dissected Cas9-Engineered Organotypic GSE148284 2
Species: Homo sapiens
Database: Enrichr library RNAseq Automatic GEO Signatures Human
Study: GSE148284
Set type: genes differentially expressed between conditions of a GEO RNA-seq study

Up-regulated or higher (250):
TMEM97, MSLNL, MEGF8, PROCR, SEMA6D, COL17A1, LAMB2, HLTF, F5, INTS3, FLRT3, TMEM63C, ZNF692, ABCA2, GASK1B, MTRNR2L6, KLHL3, CCDC88B, QARS, DNAJB5, CALR, DDB2, ACO1, CXCL14, EDIL3,
CNTNAP2, CCDC3, NDRG4, TM9SF4, CPT2, LPAR6, COL4A6, CHST12, EME2, RHOBTB3, FGD3, OLFML2A, PLOD1, CUL9, SEZ6L2, LRP1, SNRNP70, NAV1, SMO, ADHFE1, IMPDH1, IL31RA, LIPA, SEMA4B, LPIN3,
RHOT2, DNER, ERGIC3, FASN, TREM2, HOXD10, NINJ1, ALDH2, MTATP6P1, PLTP, RAB40B, CLCN4, NEIL1, ALDH7A1, CROT, SLC52A3, NRP1, CD164L2, XYLT2, MXD4, MT1X, BTN3A3, KCP, GXYLT2, PTPRZ1,
TCF4, SULF2, CUX1, TGFBI, ZP3RP, LPCAT3, CTC-360G5.8, ARL6IP5, FBXO44, RAB7B, LGALS1, PANK1, SLC43A2, GLMP, CUTA, GGH, ALDH1A1, CAMK2A, SLC37A4, PTPN22, TSHZ2, SLC8A1, AC009060.2, MTCO3P12, LAMB1,
RP11-162P23.2, ZHX3, SLC9A3, BBS2, APBB3, PLXNB3, MSLN, RP11-299H22.3, CRELD2, PCSK9, DCAKD, MATCAP1, MAF, SESN1, ARHGAP24, ABAT, TAF1C, PRODH, CEP250, D2HGDH, PLCG1, FBN2, PLXNB1, MBD5, BCL6,
PIGZ, OSR1, MTRNR2L8, HLA-DOB, ADAM23, ROBO1, TOMM7, NID1, ACSF2, HTRA1, ANKRD35, MAP3K6, NISCH, ELOVL5, PCDHB14, AC010547.9, ZNF488, COL7A1, TM4SF19, NEO1, MT-ATP8, CTSC, CD109, OSBPL5, PRKCSH,
ALS2CL, THRB, ADA, COL5A3, PPFIA4, MANBA, SULT1A1, CSPG4P10, SLC9A9, RP11-797H7.1, PDIA3, FRMD4A, ANKRD6, MT-CO3, SEMA6B, KLHL4, UGT1A6, GAA, ALAD, MXRA5Y, ADD3, RP11-152F13.13, RRAGD, MSX1, ZMYM3,
LIME1, KIFC2, H3C8, SLC25A29, FBF1, HS3ST3B1, NECAB3, PCDHB16, PAN2, UPK3BL1, PHACTR3, LAMA5, TEKT4P2, MMP28, MT-ATP6, ATP1B1, ABCC5, MXRA5, PPM1L, ZNF608, STAT4, MTSS2, SNN, SH3RF2, ACAP3,
CYP3A5, RDH16, S1PR5, MYH10, TMEM91, STX1B, COL4A5, SH2B1, GAL3ST4, MOSPD3, HIPK2, MSI2, CDC25B, SRGAP3, SLC4A11, EFEMP1, SCPEP1, SLC25A35, SGSH, PGAP1, SLC2A4RG, MT-CO1, TNIK, ZNF436, IL17RE,
FAT2, BP-21264C1.1, GOLGA8A, RP5-1022E24.6, PDIA6, SEPTIN5, VAV3, PLA2G6, GBP2, PLAGL1, FAABTP, SH3BGRL, TP73, MTRNR2L1, RFX5, GPR155, PLA2R1, CD36, PIDD1, AGER, LSS, ATRN, PCED1A, ZMYND8, EBP

Down-regulated or lower (250):
AARS1, ABCG1, ABHD17B, ABHD8, ACP7, ADAMTSL4, ADM2, ALOX12B, AMOTL2, AMPD3, ANKRD30BP3, ANXA1, AP000322.53, AQP9, AREG, ARG2, ARHGAP26, ARHGEF2, ASNS, ASNSP1, ASPRV1, ATF3, ATP13A4, ATP2C2, AZGP1,
B3GNT3, B4GALNT3, BNIP3L, C15orf62, CALB2, CBX4, CDC34, CDSN, CEACAM6, CGA, CH507-396I9.3, CHAC1, CHIC2, CITED2, CLDN4, CLIC5, CNFN, CNST, COXFA4L3, CRCT1, CSRNP1, CSRP1, CST6, CTH, CYP4F11,
DACT2, DCUN1D3, DEFB103A, DEFB103B, DIRC3, EGR3, EIF4EBP1, ELF3, ELMOD1, ELOVL4, EML1, EPS8, EPS8L1, ESYT3, EYA4, FLG2, FLVCR2, FOXC1, FOXD1, FOXN4, FOXO3, FRMPD1, FUT3, FXYD6, GABBR2,
GADD45B, GBA1, GCOM1, GJB4, GLRX, GPAT3, GPRC5A, GPT2, GRAMD2B, GRPEL2, GSDMA, H1-0, H2BC21, HAP1, HBEGF, HMOX1, HOPX, HPGD, IFIT1, IL18, IL37, ISG15, ITPRIP, IVL, JDP2,
KCNG1, KCTD12, KCTD4, KIF21B, KLK13, KLK6, KLK7, KPRP, KRT18, KRT23, KRT31, KRT34, KRT75, KRT80, KRTAP2-3, LCE1A, LCE1B, LCE1C, LCE1D, LCE1E, LCE1F, LCE2A, LCE2B, LCE2C, LCE2D,
LCE3C, LCE3D, LCE3E, LCE4A, LCE5A, LCE6A, LCN2, LGALS7, LGALS7B, LGI2, LMO7, LNX1, LRATD2, LURAP1L, LYPD2, LYPD5, MACC1, MAPRE2, MARCHF3, MARCO, MARS1, MB, METRNL, MOCOS, MPZL3,
MTHFD2, MUCL1, MXD1, MYCT1, NCCRP1, NCF2, NDRG2, NLRP10, NPR2, OACYLP, OCLN, OSBP2, PADI1, PAPPA2, PCDH1, PCK2, PHLDA1, PIM1, PIP5K1B, PLA2G4B, PLCXD2, POF1B, PPIF, PRB1, PRB2,
PRR9, PRSS8, PSAPL1, PSG2, PSG7, RAB11FIP1, RAD23BP3, RBP1, RIPK2, RNASE7, RNF222, RNF223, RNF39, ROBO4, RORA, RP1-20N18.10, RP11-118B18.3, RP11-471N19.1, RP11-651J20.1, RP11-745O10.4, RP5-850E9.3, RPL21P119, RSAD2, S100P, SEPTIN3,
SERPINA12, SERPINA9, SESN2, SLC10A6, SLC12A7, SLC6A14, SLC7A11, SLIT2, SLURP1, SMPD3, SOST, SPATA31G1, SPINK5, SPINK6, SPNS2, SPRR2B, SPRR2D, SPRR2E, ST6GALNAC3, STXBP6, SYBU, SYTL2, TARS1, TBC1D2, TBC1D3K,
TMEM40, TMEM86A, TNXB, TRIB3, TRIM16, TRPV3, TTC9, UBL3, ULBP1, UPP1, USP2, USP38, USP6NL, VEGFA, VTCN1, VWA5A, WFDC12, XBP1, XKRX, YARS1, YOD1, YPEL4, ZNF165, ZNF804A, ZSCAN12P1
